# SARS-CoV_0Hour_23935999_GSE47961

Organism: Homo sapiens
Source: Harmonizome dataset GEO Signatures of Differentially Expressed Genes for Viral Infections
Set type: virus perturbation
Association: gene-virus associations by differential expression of gene following viral infection
Measurement: gene expression by microarray

Increased expression (299):
LOC389705, GRHL2, ASB7, PAN2, LASP1, CILK1, UBE2L3, EXPH5, SPSB1, KCNE3, BHLHE40, MB21D2, DIPK2A, ZSWIM6, ZNF654, TIMM29, GNA11, KCNJ2, LNX2, ZNF398, ADM, CITED2, CTNS, PFKFB3, TIPARP,
SYTL5, MRTFB, WIPF2, CCN1, NFIL3, PAFAH1B1, ZMAT2, MSL2, PTEN, MTF2, PCSK5, NR3C1, EPB41L4B, SEMA4G, SIK2, SSBP3, STAU1, DUSP1, PLAG1, PCYOX1L, SIDT1, HLA-G, ETV3, CMC1, DYRK1A,
LRCH3, TNKS, CNP, DHRS11, ING2, USP31, RBM22, TUBD1, MTRNR2L6, EFNA1, MEIS2, NEK9, DTWD2, CCP110, TENT4B, ANKRD37, CFP, OR7E14P, EHF, ZNF76, ING1, RIN2, GLCCI1, TUBB4B, HES1,
HARBI1, GPSM2, SUOX, ABCA2, PRRG1, TBX1, FEM1B, RASSF4, EPDR1, LIN7B, LRRC1, CDK2AP1, KANK1, IP6K2, GGA3, SEPTIN5, SPRY1, PARP16, BRME1, LSS, STOX2, FAM187A, EDN1, HILPDA, TRIM68,
UBTD2, ZNF718, PLEKHS1, TNFSF10, SYT8, DYRK2, EIF4ENIF1, HAUS6, CBLB, RND2, SAP30, ATXN7L1, ZFP64, C8orf58, DACT2, PDCD4, GSDMC, UBE3A, NLGN4X, DTNBP1, DKFZP586B0319, HCP5B, PHF7, GTF2IRD1, ZBTB25,
MRC2, NMNAT1, LRRC37BP1, DET1, AMDHD2, KLF5, FOS, PHF23, PRDM10, DIP2B, GAS2L3, CXCR4, PELI2, STK38, ARID2, C16orf95, TRIM24, SIRPA, ZNF292, HSPA2, RILPL1, HIPK1, KCNJ15, NAIP, ZMYM4,
C19orf18, WDR20, GNAQ, ID1, LIFR, PIAS2, HDC, PPP1R3B, PATZ1, NAA16, CSRNP1, DSN1, SAP30L, PDSS2, NHERF1, EGLN3, MOB3B, TMEM42, DIS3L2, PPP1R3C, CHST3, TRA2B, MADD, GRIN2A, SRGAP3,
RNF111, RPP38-DT, GADD45B, LINC01963, TLE4, ZNF8, MAP4K5, TCEANC, LEPROTL1, SCCPDH, NGEF, CATSPERE, HEXIM2, HAUS3, PTPN12, PANK4, PPFIBP2, NCKIPSD, TNRC6B, ARHGAP39, ZBTB7C, OPHN1, IER2, UIMC1, LOC100133039,
BCLAF1, E2F1, THTPA, SBNO1, WDR45, PRKY, ATG2B, MPZL1, BCL11A, WSB1, ZNF818P, CDR2, GPR137, PRDM2, LOH12CR2, LGALS8-AS1, PTP4A1, CRAMP1, SLC24A1, ZNF549, CALCOCO1, CLCN3, MAZ, FBXO32, ZNF792,
MRPS28, PPP2R5A, CNOT6, EPHX1, KLHL34, VCPIP1, ZDHHC7, PLCE1, C8orf76, PRR15, COQ8A, NDRG3, RIPK4, NR3C2, CDPF1, WNT10A, CORO2A, RP9P, TTLL11, JUNB, IFIH1, KPNA5, CASK, ZNF425, PSMA3-AS1,
TALDO1, PPM1D, EDEM3, CLPTM1L, EMC1, DENND4C, IGIP, CYTH1, ARID5B, LOC100289058, LOC100131564, MACF1, FGD1, ZBTB20, WRAP73, VPS52, VEZF1, USP7, SEMA4F, ZBTB45, CPPED1, STRADA, GPR161, GTF3C4, SETDB2,
EAF2, DTYMK, KLF12, MAPK1, KLHL24, ZSCAN21, PDK2, CCN2, ZNF613, GTF2E1, PDPK1, ELAVL1, TENT5A, H2AC20, WDSUB1, FOXP1, PPP1R10, ZC3H6, FGFR1OP2, LASP1NB, H2BC21, LRIG3, DLL1, PRR13

Decreased expression (301):
FUNDC2, ZNF326, CCNQ, S100A3, AMFR, UMPS, DUSP5, CCDC71L, GABPB1-AS1, MGST1, SLC25A51P1, B3GALT6, MTAP, IGLON5, SAMD4A, NEBL, BSDC1, EEF1A1, ANKRD29, LOC100289230, ZNF436-AS1, CNPY2, NFKBID, CARS1, ZNHIT6,
GPR20, STK39, SDHAP2, C8orf33, RBMS2, FYRD1, RAB5IF, PTPN11, FNTA, RAPH1, SOCS2, ARV1, NMRAL2P, FLRT3, WSB2, LOC388242, MTDH, KRR1, NGLY1, MOCS2, NET1, TFPI2, FFAR3, COX7C, OPTN,
SNHG12, DLG4, ZNF770, DUSP23, SPPL2A, GAR1, SLC30A7, MBNL2, SCEL, MACC1, UBE3C, BUB3, ESYT2, MPC1, ZC3H12A, MTR, TSPAN5, CBR3, LOC100506282, GPR137B, BIK, NDUFB2-AS1, ZNF200, RO60, LOC401317,
RNF139, ANKRD10, CIRBP, LUC7L3, UBA6, RBIS, SNHG7, ANKRD12, EFR3A, GPRC5A, NEDD9, RMC1, PAK1IP1, MIR29B2CHG, TRIM59, INTS6-AS1, SERINC5, TIMM8B, LTO1, ZNF276, RAB3GAP1, PTPN2, PLAGL1, PFDN2, RAB5A,
LMO7, PPP1R14B, DNAJB11, FARSA, WDR36, VPS4B, DCBLD2, RPL31, AVEN, RHOG, THSD1, LINC00115, NUP58, SLC16A4, KRAS, NFKBIA, MRPS11, SAP30BP, ARMC10, RBM14, EREG, SLC49A4, RGPD5, KLF11, PICALM,
BECN1, AGFG1, TSLIG3A, ZNF268, KLHL15, DIMT1, ZNF302, MTUS1, FAR1, TOMM40L, RPS27A, SNORD22, BTNL2, DOK7, RND1, TMEM184C, PGAP4, NCOA7, HAUS2, CXADR, MBNL1, FUT4, KRTAP1-1, SLMAP, CEACAM1,
LRRFIP1, RAB32, AJUBA, NOPCHAP1, RPS29, LRP8, PANK3, CYCS, EPM2AIP1, PPA1, PPA2, ACBD6, DHX36, ZNF350, ARL6IP1, GART, CAPN13, TRMT6, CBFB, FAM120AOS, IGFBP3, NMT2, RAI14, LYLDT1, TMEM43,
RAB27A, POGK, ACOT9, CPEB2, CSDE1, WDR1, TBC1D3F, HPDL, LOC100128398, HNRNPAB, SCAMP4, MIR17HG, LINC00472, MYO6, SHF, DDX21, ZNF256, CENPV, CRYZL1, LTV1, RASGRF1, RPL5, ARRDC4, CSTF3, ANKIB1,
TMPRSS4, FAM86FP, TXNL4A, RGS2, KCTD3, PLEKHB2, STAG3, PLK5, SRGAP1, CHCHD5, PARD6B, ASTE1, FDX2, RNF149, RPL23, DNLZ, RNF34, PLAA, BTN2A2, DUSP12, GTF3C6, CTRL, ATRX, RHOV, TXNIP,
BDP1, DSG3, SNRPA, SNN, TNFAIP2, PCNP, PPP1CB, LNPEP, HID1, ASAP2, SLC7A6OS, DHX8, EML4, VAMP3, KCNMB1, GOPC, STRAP, TP53I3, SP3, ATP23, PLS3, RBM39, C6orf62, MAL2, AFG2B,
NDFIP1, PYGL, STX11, RBM12, SLC4A1AP, SNHG8, TUBB6, HLA-DQB1, SLC30A1, ALOX12P2, FAAH2, EIF1, ADAT2, GPATCH4, SERPINB1, TMEM114, MPZL2, CCZ1, S100A6, TMEM171, SLC71A2, RPL36AL, KRT19, PIM1, ZNF641,
PSMD12, MRPL52, DCLK1, VPS29, RPA1, GNL2, PIGL, OSTF1, CCNY, ERVK13-1, METTL2A, ZBTB5, ALX4, NDUFAF8, DKC1, MRPL21, TGFBR2, SKIL, RPAIN, ZFC3H1, KCNK5, TM2D1, SETD6, TIMM22, VMP1,
ZCCHC2

Study: GSE47961
Link: http://www.ncbi.nlm.nih.gov/geo/query/acc.cgi?acc=GSE47961
